# CPC006 HEC108 6H-BRD-K52075040-44.4

Organism: Homo sapiens
Source: Enrichr library LINCS L1000 Chem Pert
Set type: genes differentially expressed after treatment with a drug or compound
Resource: https://clue.io/

Up-regulated or higher (76):
- ABAT (4-aminobutyrate aminotransferase)
- ABCA1 (ATP binding cassette subfamily A member 1)
- ADCY2 (adenylate cyclase 2)
- AKAP13 (A-kinase anchoring protein 13)
- AKAP8L (A-kinase anchoring protein 8 like)
- ALDOB (aldolase, fructose-bisphosphate B)
- AMZ2 (archaelysin family metallopeptidase 2)
- ANKRD10 (ankyrin repeat domain 10)
- ARHGAP12 (Rho GTPase activating protein 12)
- ASRGL1 (asparaginase and isoaspartyl peptidase 1)
- ATP6V0E1 (ATPase H+ transporting V0 subunit e1)
- AURKA (aurora kinase A)
- BBX (BBX high mobility group box domain containing)
- BSPRY (B-box and SPRY domain containing)
- C2CD5 (C2 calcium dependent domain containing 5)
- C5 (complement C5)
- CCL25 (C-C motif chemokine ligand 25)
- CCND2 (cyclin D2)
- CCND3 (cyclin D3)
- CDHR1 (cadherin related family member 1)
- CEP83 (centrosomal protein 83)
- CEP97 (centrosomal protein 97)
- CFH (complement factor H)
- CRB1 (crumbs cell polarity complex component 1)
- CYLC1 (cylicin 1)
- DDX60 (DExD/H-box helicase 60)
- DICER1 (dicer 1, ribonuclease III)
- DPM2 (dolichyl-phosphate mannosyltransferase subunit 2, regulatory)
- ELAC2 (elaC ribonuclease Z 2)
- EPHA3 (EPH receptor A3)
- EPOR (erythropoietin receptor)
- FBL (fibrillarin rRNA 2'-O-methyltransferase)
- FBXL12 (F-box and leucine rich repeat protein 12)
- FN1 (fibronectin 1)
- FOXG1 (forkhead box G1)
- FZD1 (frizzled class receptor 1)
- GABRP (gamma-aminobutyric acid type A receptor subunit pi)
- GCAT (glycine C-acetyltransferase)
- GJB3 (gap junction protein beta 3)
- GNA11 (G protein subunit alpha 11)
- GPC1 (glypican 1)
- GRN (granulin precursor)
- GYPA (glycophorin A (MNS blood group))
- HADHA (hydroxyacyl-CoA dehydrogenase trifunctional multienzyme complex subunit alpha)
- HDAC6 (histone deacetylase 6)
- HNF4G (hepatocyte nuclear factor 4 gamma)
- HSD17B11 (hydroxysteroid 17-beta dehydrogenase 11)
- HSP90B1 (heat shock protein 90 beta family member 1)
- IFNA2 (interferon alpha 2)
- INHBE (inhibin subunit beta E)
- ITGB5 (integrin subunit beta 5)
- ITPR1 (inositol 1,4,5-trisphosphate receptor type 1)
- KIF5C (kinesin family member 5C)
- LCN2 (lipocalin 2)
- MPC2 (mitochondrial pyruvate carrier 2)
- NREP (neuronal regeneration related protein)
- P4HTM (prolyl 4-hydroxylase, transmembrane)
- PCDHGA11 (protocadherin gamma subfamily A, 11)
- PHGDH (phosphoglycerate dehydrogenase)
- PKP3 (plakophilin 3)
- PLEKHA6 (pleckstrin homology domain containing A6)
- PODNL1 (podocan like 1)
- PTK2B (protein tyrosine kinase 2 beta)
- PTMA (prothymosin alpha)
- RAB3GAP1 (RAB3 GTPase activating protein catalytic subunit 1)
- REG1CP (regenerating family member 1 gamma, pseudogene)
- RHOV (ras homolog family member V)
- SMNDC1 (survival motor neuron domain containing 1)
- SORBS3 (sorbin and SH3 domain containing 3)
- SYNGR3 (synaptogyrin 3)
- TMEM258 (transmembrane protein 258)
- TNK2 (tyrosine kinase non receptor 2)
- TRIM13 (tripartite motif containing 13)
- UBQLN2 (ubiquilin 2)
- ZNF586 (zinc finger protein 586)
- ZWINT (ZW10 interacting kinetochore protein)

Down-regulated or lower (48):
ADK, AKR1C3, ASB8, ATXN1, BCKDHB, BMPR1A, CBLB, CHD3, COL4A3, COPS7B, CPSF7, CTAG2, CTSD, CUL9, DAXX, DDX17, DICER1, DNAH6, DPT, DSP, ELK4, ELMO1, FOXM1, GAP43, GPAA1,
GPR65, H2BC8, HAVCR1, IL6ST, IPO9, ITCH, KCND3, KIR3DL1, LHX2, MAPKAPK2, MAPKBP1, MGRN1, MIIP, OXCT1, PLPBP, PRAMEF11, PRPF18, PTPN12, SGF29, SMYD3, TEAD3, TFAP2A, TGM2
